CPC019 MCF7 6H-BRD-K30849099-10.0
Homo sapiens, Enrichr library LINCS L1000 Chem Pert

Set type: genes differentially expressed after treatment with a drug or compound
Resource: https://clue.io/

Up-regulated or higher (62):
ABI2, ACAA2, ACOX1, ALG12, APOE, ARHGAP35, ARMH3, ASRGL1, ATP1B1, ATP6V1D, AUP1, BAP1, BEX4, BTF3P11, CCDC30, CCND2, CDC45, CDK16, CENPC, CEP76, COPZ1, CYLD, CYP2E1, DKFZP434A062, DLX5,
EI24, ERAL1, FAM131B, FGA, FSD1, FZR1, HLA-DRA, HOMER2, HTR3A, HTR5A, HUNK, HUS1, IDUA, INTS9, KCNJ12, KDM6A, KRIT1, LAMA2, LAMP2, LRFN4, MIIP, NCR1, NCR3, NRSN2, OGDH,
POLR2I, PRPF18, PSMB4, PTPRC, SLC27A3, TCF21, TSKU, ZNF148, ZNF407, ZNF821, ZNF83, ZNF862

Down-regulated or lower (32):
PMEPA1, DCP1A, GNPAT, ACSBG1, HADHB, KCNJ5, CTTN, ERAP1, EHD1, DMAC2, KLHL35, AP3D1, ZNF451, SOX11, ASPH, GUF1, CEP57, KIAA0319L, ECEL1, B3GALT1, FKBP4, IFNA2, ASB4, DYRK1B, CGGBP1,
CALM1, PBX1, NET1, C11orf71, PLK1, SPEN, CCDC33
